# Roxadustat_LS 180

Organism: Homo sapiens
Source: Harmonizome dataset Tahoe Therapeutics Tahoe 100M Perturbation Atlas
Set type: drug perturbation
Association: gene-drug perturbation associations by differential expression of gene following drug perturbation
Measurement: gene expression by RNA-seq

Roxadustat perturbation in LS 180 cell line (Tahoe Therapeutics)

Increased expression (100):
NDRG1, HSPA5, FAT1, PGK1, LMO7, PPP2R2A, KDM3A, FLNB, MED13L, MDM2, AHNAK, DSCAM, RBM39, ANKRD11, KRT8, GPRC5A, RNF145, ITGA6, HSP90B1, MYH9, ZFAND3, SLC2A1, CTNNB1, FAM13A, RREB1,
FNDC3B, MYO5B, TFG, ZNF292, WAC, GFPT1, PARD3, KDM6A, CCNY, EREG, KMT2E, PICALM, UBA6, CNOT1, TNFRSF10B, SPTBN1, TXNIP, GRB10, EPS8, PUM1, DYRK1A, ESYT2, PCBP2, CEMIP, ANXA2,
WDR45B, ERRFI1, RBPJ, MACF1, PUM2, NUP58, DHX15, ENO1, RAB1A, EEF2, GARS1, MBNL2, AGAP1, RLF, ADAM17, HSPA9, ITGB1, YME1L1, HOOK2, MARCHF6, SPAG9, B2M, LRRC1, FHIP1A, DSPP,
NCKAP1, PTBP3, TBL1XR1, EWSR1, OGA, HELZ, RAB3GAP1, GBE1, USP3, P4HA1, APP, NAMPT, HNRNPA2B1, CTNNA1, GPCPD1, PLAUR, FNBP1L, CEACAM5, YWHAZ, COPA, UBE2H, EIF4A2, PPP1CB, VEGFA, CALR

Decreased expression (100):
- GAPDH (glyceraldehyde-3-phosphate dehydrogenase)
- PTMA (prothymosin alpha)
- HSP90AA1 (heat shock protein 90 alpha family class A member 1)
- SLC12A2 (solute carrier family 12 member 2)
- NPSR1 (neuropeptide S receptor 1)
- RPLP1 (ribosomal protein lateral stalk subunit P1)
- FTL (ferritin light chain)
- RPS6 (ribosomal protein S6)
- ALCAM (activated leukocyte cell adhesion molecule)
- RPS8 (ribosomal protein S8)
- HSPD1 (heat shock protein family D (Hsp60) member 1)
- RPL34 (ribosomal protein L34)
- LOC102724023 (glutamine amidotransferase class 1 domain containing 3B)
- RPS23 (ribosomal protein S23)
- RPLP0 (ribosomal protein lateral stalk subunit P0)
- HMGB1 (high mobility group box 1)
- ACTG1 (actin gamma 1)
- RPL35A (ribosomal protein L35a)
- RPL8 (ribosomal protein L8)
- EIF1 (eukaryotic translation initiation factor 1)
- AGR2 (anterior gradient 2, protein disulphide isomerase family member)
- TPT1 (tumor protein, translationally-controlled 1)
- NALF1 (NALCN channel auxiliary factor 1)
- FTH1 (ferritin heavy chain 1)
- SERBP1 (SERPINE1 mRNA binding protein 1)
- RPS14 (ribosomal protein S14)
- CADPS (calcium dependent secretion activator)
- CALM1 (calmodulin 1)
- GCC2 (GRIP and coiled-coil domain containing 2)
- EIF5B (eukaryotic translation initiation factor 5B)
- CCND1 (cyclin D1)
- ZBTB20 (zinc finger and BTB domain containing 20)
- EPCAM (epithelial cell adhesion molecule)
- RPL11 (ribosomal protein L11)
- DEK (DEK proto-oncogene)
- RPL32 (ribosomal protein L32)
- CENPF (centromere protein F)
- KIF5B (kinesin family member 5B)
- ARL6IP1 (ARL6 interacting reticulophagy regulator 1)
- FRMD5 (FERM domain containing 5)
- YWHAB (tyrosine 3-monooxygenase/tryptophan 5-monooxygenase activation protein beta)
- PNRC1 (proline rich nuclear receptor coactivator 1)
- GOLGB1 (golgin B1)
- HMGA1 (high mobility group AT-hook 1)
- PKP4 (plakophilin 4)
- BPTF (bromodomain PHD finger transcription factor)
- PPDPF (pancreatic progenitor cell differentiation and proliferation factor)
- RPS15 (ribosomal protein S15)
- BTG1 (BTG anti-proliferation factor 1)
- STAU2 (staufen double-stranded RNA binding protein 2)
- RRBP1 (ribosome binding protein 1)
- NAALADL2 (N-acetylated alpha-linked acidic dipeptidase like 2)
- SOX9 (SRY-box transcription factor 9)
- KPNB1 (karyopherin subunit beta 1)
- CHD9 (chromodomain helicase DNA binding protein 9)
- MT2A (metallothionein 2A)
- CCSER1 (coiled-coil serine rich protein 1)
- PHF14 (PHD finger protein 14)
- PATJ (PATJ crumbs cell polarity complex component)
- EIF2S2 (eukaryotic translation initiation factor 2 subunit beta)
- TBC1D5 (TBC1 domain family member 5)
- ASTN2 (astrotactin 2)
- DCAF7 (DDB1 and CUL4 associated factor 7)
- RPS27 (ribosomal protein S27)
- RPL28 (ribosomal protein L28)
- TNS4 (tensin 4)
- CAMKMT (calmodulin-lysine N-methyltransferase)
- GSTP1 (glutathione S-transferase pi 1)
- TBCA (tubulin folding cofactor A)
- MYL12B (myosin light chain 12B)
- IRF2BP2 (interferon regulatory factor 2 binding protein 2)
- GOLPH3L (golgi phosphoprotein 3 like)
- ARHGAP5 (Rho GTPase activating protein 5)
- EPHB2 (EPH receptor B2)
- PITPNC1 (phosphatidylinositol transfer protein cytoplasmic 1)
- UBXN4 (UBX domain protein 4)
- MBD5 (methyl-CpG binding domain protein 5)
- GPHN (gephyrin)
- UQCRB (ubiquinol-cytochrome c reductase binding protein)
- IMMP2L (inner mitochondrial membrane peptidase subunit 2)
- RPS2 (ribosomal protein S2)
- FBXL17 (F-box and leucine rich repeat protein 17)
- ASH1L (ASH1 like histone lysine methyltransferase)
- LOC112694756 (uncharaterized LOC112694756)
- ITPR2 (inositol 1,4,5-trisphosphate receptor type 2)
- ITFG1 (integrin alpha FG-GAP repeat containing 1)
- PPIB (peptidylprolyl isomerase B)
- TAS2R14 (taste 2 receptor member 14)
- RPS25 (ribosomal protein S25)
- ANK3 (ankyrin 3)
- S100A10 (S100 calcium binding protein A10)
- RPS21 (ribosomal protein S21)
- RPL19 (ribosomal protein L19)
- ZNF106 (zinc finger protein 106)
- TUBB4B (tubulin beta 4B class IVb)
- RPS29 (ribosomal protein S29)
- MECOM (MDS1 and EVI1 complex locus)
- SCMH1 (Scm polycomb group protein homolog 1)
- RSL1D1 (ribosomal L1 domain containing 1)
- RESF1 (retroelement silencing factor 1)
